# CEACAM21

Organism: Homo sapiens
Source: Harmonizome dataset LINCS L1000 CMAP CRISPR Knockout Consensus Signatures
Set type: gene perturbation
Association: gene-gene associations by differential expression of gene A following perturbation of gene B
Measurement: gene expression by L1000 assay

CEA cell adhesion molecule 21 (NCBI Entrez Gene Database, 90273)

Increased expression (249):
PTGS2, PROM1, AKR1C2, KRT19, KYNU, SERPINB2, MAP7, PAN2, AKR1C3, SLC38A1, ANXA3, S100P, MX1, TACSTD2, GPX3, AKR1C1, MGP, CFD, CXCL1, CTTN, DHRS2, KLHL21, VWF, NEAT1, PPFIA1,
UCP2, IFI27, PTHLH, KMT5B, SQLE, ACKR3, LCN2, RRAGD, RNF167, CST3, PHACTR2, TM4SF1, TNFAIP3, ACSL3, AGR2, PERP, G6PD, KRT23, CXCL8, PLCB1, CFB, ACAT2, G0S2, PLK2, MYO5C,
IFI44, KRT7, TGFA, TPD52L1, GAB2, CLEC3B, KRT17, HMOX1, MARCHF6, HERC6, HECA, TRPS1, FRY, CP, CSTA, FRMD4B, PALLD, JAK1, IFI6, TMEM135, LIMK2, BST2, CXCL5, GOLGA8A, NBPF10,
ABCC1, OSR2, CREB3L2, CDKN1A, IFIT1, NPC1, CLU, TUG1, IL1RN, TNFAIP2, HMGCS1, TPD52, KRT14, SSBP2, SFN, VPS13B, NOTCH2, H1-0, KANK1, RAB11FIP1, ISG15, STK26, ADAM9, STC1, IL6,
HMGN3, KRT18, LIPG, KLHL24, ALCAM, HSPA4L, EFNB2, UPK1B, NOTCH2NLA, RARRES1, KAZN, UBE2L6, CADM1, NCOA3, IFI44L, MAGEA3, AKAP12, GALNT3, IL6ST, CLGN, UBR5, KLK11, YAP1, SLC39A6, CALB1,
RUBCN, CUX1, HOMER3, MCM2, HSPA1A, SLC2A10, ARPP19, GPRC5A, ERBB4, FHL1, RIT1, BMP4, ALDH3A1, EIF4G1, SCD, TYMP, IGF2R, DPYSL2, CDR2L, SLC39A4, ERMP1, FOXC1, SFRP1, FN1, MYC,
ADO, SETX, TOP2B, SNRNP70, CNTN1, TMCC1, NCF2, AHNAK, HTATIP2, KIF5B, SETD5, IER5, WASL, PSME4, NCOA1, LTBP2, DSE, CD163, HSPH1, RC3H2, AZGP1, PILRB, YBX3, SGK1, RSF1,
SLC12A2, ARHGAP29, NKTR, COL4A5, MIR22HG, BAZ2B, THAP12, COL15A1, KLF10, RNPS1, ARID4B, SORL1, AREG, PAK1, PTER, IRF9, RYBP, FBN2, PTBP3, ZNF91, ABLIM1, TTN, TAP1, PIP, CREB1,
AGO3, KLF5, ATF7IP, IL1R1, EFHD2, KTN1, SLC7A11, CDK5RAP3, SLC3A2, PCSK5, SOCS1, NIBAN1, ABAT, OGA, EXOSC4, SLPI, CHKA, RAD23B, DOCK9, ASAP2, CD55, FBXO11, CRYAB, S100A8, SPAG9,
ZBTB35, INPP5A, CPVL, CCDC6, GLUL, DUSP5, SUSD6, INTS6, ELK3, ITGB4, SPATS2L, S100A11, CLCA2, PICALM, DKK1, KCTD5, ARAP2, STK3, WAPL, AGL, PDGFC, ALDH1A1, SLC24A3, EFHD1

Decreased expression (250):
CXCL14, WASHC4, CEACAM7, RGS4, XPO7, TMEM158, HPGD, BEX1, BPHL, SCGB2A1, TUBB2B, ADAT1, JCHAIN, NVL, MEN1, CD320, TCTA, DAXX, FABP1, ARSL, SPINK1, FRZB, ECI2, COL3A1, EGR3,
MS4A12, DPYSL3, CD200, CLCA1, LEFTY1, PLS3, FCGBP, SCGB1D2, DNMT3A, RPS4Y1, OLFML3, MOXD1, ADH5, SPINK5, ZG16, CXCL12, PCK1, BCHE, HAPLN1, PRDX4, DIRAS3, PITX3, SSR4, COL1A2, NETO2,
CHKB, ADH1B, TFF3, SELENBP1, LRRN3, C4BPA, NEFM, HOXB7, PCSK1, COPS7A, DCN, ACAA2, ARNT2, DOK5, PSAT1, MME, SPARC, SKIC8, ATP5PD, STMN2, SEZ6L2, UNG, GPA33, CA4, PRUNE2,
DNAJA3, ANKS1B, IKBKE, CHI3L1, EPHX2, GAS1, BIRC5, NANOG, LYRM4, EIF2S3, EMX2, F12, SCNN1A, GRHPR, MAT2B, ESR1, PLA2G4A, TCTN2, RGS1, PDE4B, L1TD1, MRPS18B, PRKCA, HOPX, NDUFA9,
FCMR, SLC26A3, NOX1, GAL, PADI2, NAP1L3, SLC16A1, RBBP4, PTCH1, SUCLG2, LRRC15, AMPH, DPH5, SERPINA1, HSD11B2, MXRA8, AHCY, LTB, CCL5, GAP43, NXPE4, COL6A2, SDC1, ORM1, LUM,
PON3, GATD3, KRT1, CDCA4, ILK, MAGT1, CRABP1, KRT20, SERPINF1, SH3BGRL3, FMO5, TMEM14B, UXS1, SALL2, GSTO1, PXMP2, OLFM1, AQP8, SCD5, C14orf132, RPP40, SNRNP40, ADRA2A, NDN, CLIP3,
BNC2, GPI, NELL2, PAPSS2, KCNN2, SLC35A5, ABCA8, VSNL1, PTPRZ1, TYRP1, RARRES2, CYTL1, STEAP1B, CD177, RPL36, COX7B, EEF1A2, PCOLCE, LOXL2, TMEM255A, MUC2, HABP2, COL10A1, DCUN1D4, PTGER3,
RRAS2, NHEJ1, HSPA13, GRP, SMAGP, SLC3A1, PQBP1, PAFAH1B3, NID1, KLF2, PBLD, PNMA2, ALOX5AP, UXT, SV2A, LDB2, LSM2, C19orf53, POGLUT1, TDP2, CHRNA3, MEFV, GYPC, DMAC2L, CNN3,
HTR3A, SRGN, NPM1, LOXL1, RRM2, SEPHS1, ACOX2, DDT, LRRC19, C7, LAMP5, SAMSN1, THY1, RGS2, TPI1, NUDT21, EIF3K, RPS17, PPP2R2B, PRKD3, CYP2B6, AKAP7, KRT2, HERPUD1, MRPS27,
GNAS, GRIA2, THBS1, PDGFRA, SPINK4, CCNG1, WDR7, EEF1B2, P4HB, CLDN8, MEP1A, COL5A1, NME1, EIF1AY, OGFOD1, PLP1, RBMX, SUV39H1, ZNF528, PECR, DCXR, CKAP4, RPA2, SATB2, DCTN4

Link: https://ncbi.nlm.nih.gov/gene/90273
